CPC017 A549 24H-h 89 dihydrochloride-10.0
Homo sapiens, Enrichr library LINCS L1000 Chem Pert

Set type: genes differentially expressed after treatment with a drug or compound
Resource: https://clue.io/

Up-regulated or higher (81):
AAK1 ABL1 ADGRB1 AKAP13 ALMS1 ALOX5AP AMT AMZ2 APRT ARHGAP28 ASB4 ASCL1 BAHD1 BATF BBIP1 BCL7B CA12 CACYBP CALM1 CASP6 CASQ2 CBFA2T2 CCHCR1 CCL8 CDC20
CDH2 CDHR1 CDK2 CDK2AP1 CDO1 CEACAM5 CEP68 CFAP45 CHERP CHRDL1 CIZ1 CLCN7 CLPX CLTA CLU CPNE1 CRISP1 CRISP3 DLGAP1 DLGAP4 DNAJC9 DNTTIP2 DSG2 DTL DTX3
EIF4B ENSA EP400 EPRS1 GFAP GHR GMNN GNB5 GPR12 GPRASP3 HK2 HLTF IFT122 ITGA8 KAZALD1 MIA2 MSH6 NAXD NOS3 NOTCH1 PAF1 PIN1 PMAIP1 PREPL PROS1
PTGER4 RPL39L STX1A TERF2IP TRIM13 TRIM2

Down-regulated or lower (25):
- ARFRP1 (ARF related protein 1)
- ABCF2 (ATP binding cassette subfamily F member 2)
- RREB1 (ras responsive element binding protein 1)
- STAMBP (STAM binding protein)
- SPICE1 (spindle and centriole associated protein 1)
- BEST2 (bestrophin 2)
- SOX11 (SRY-box transcription factor 11)
- RPA1 (replication protein A1)
- RRP1B (ribosomal RNA processing 1B)
- POU3F2 (POU class 3 homeobox 2)
- C6orf62 (chromosome 6 open reading frame 62)
- HSPG2 (heparan sulfate proteoglycan 2)
- INHBE (inhibin subunit beta E)
- REEP4 (receptor accessory protein 4)
- BNIP3 (BCL2 interacting protein 3)
- LRP10 (LDL receptor related protein 10)
- CTNNAL1 (catenin alpha like 1)
- PPP2R5D (protein phosphatase 2 regulatory subunit B'delta)
- MVB12B (multivesicular body subunit 12B)
- COMT (catechol-O-methyltransferase)
- NPEPL1 (aminopeptidase like 1)
- DVL1 (dishevelled segment polarity protein 1)
- LDB3 (LIM domain binding 3)
- CACNA1I (calcium voltage-gated channel subunit alpha1 I)
- KDM5B (lysine demethylase 5B)
